Gene list: BRD-K41398454
Species: Homo sapiens
Database: Harmonizome dataset LINCS L1000 CMAP Chemical Perturbation Consensus Signatures
Set type: small molecule perturbation
Association: gene-small molecule associations by differential expression of gene following small molecule perturbation
Measurement: gene expression by L1000 assay

Increased expression (2):
PSIP1, STAP2

Decreased expression (3):
TUBB6, NR3C1, SNAP25
